# SEPTIN9

Organism: Homo sapiens
Source: CM4AI KOLF21J CRISPRi Gene Perturbation Atlas, Harmonizome

Up-regulated genes (205):
LMX1B, GABRA4, COX7B2, SLC39A12, MAL, CTXN2, FSHR, GBP3, HTR1E, SIM1, PLA2G12B, ZNF99, DPYSL5, ZNF892, EIF3CL, PAFAH1B1, DHRS9, FOLR1, ZAR1L, KCNJ10, IL1R2, SPEM1, ADGRE3, OR51I2, SYNE3,
NUDT22, FGF7, VCX3B, CPA5, GPR52, CHRNB3, GABRA6, ADAM33, SLC26A4, SRD5A2, ATG4C, NTM, IL17B, NCOA3, SERINC4, SLC22A13, SGPP2, CPLANE2, VWA3B, KCNJ15, ANKK1, RASSF4, CDH15, SFRP2, CCDC166,
P2RX7, ATG7, NKAPL, TRIM60, PRCP, GABRR2, GCKR, GML, ZNF285, PRAP1, IGSF21, ZSCAN30, ADAMTS12, KRT13, ZNF362, HABP4, SGCZ, C9orf43, DNAI2, FAM89A, SLC17A1, PPIC, CSF1R, LOC124909439, OR56B2,
MEIKIN, SLC51B, BMX, CFAP97D1, OR2A5, PIGZ, FAF1, MCEE, PSKH2, SMYD1, NME6, BBS1, TMEM176A, ECM1, OR56A4, RBM44, NMBR, TTC16, NR1I2, LRRC71, HES6, ZNF714, TEX19, SHPK, FGF21,
ZEB2, RHCG, RS1, GPBAR1, AKNAD1, RAB9B, SERPINA11, MAGEA3, OR52E6, NTSR2, PPA1, CHRNA1, CXCL2, TMEM121B, SLC5A7, TBKBP1, RBL1, ESCO2, ATP1A4, CD200, ART4, CATIP, LTK, NTMT2, NPIPB9,
SIDT1, CCL5, TRIL, PNMA6F, FOXL1, RFPL2, ADAM18, PRR22, MRPS33, PCDHB9, PCDHGA12, TEDDM1, ENPP2, SCNN1B, C11orf16, F2RL2, ADM5, SHB, LVRN, CTSS, MDM2, CTAGE15, MAP7, LCP2, LOC124906892,
TSSK1B, SUN3, C1orf105, C15orf62, HSPA6, PLD3, IFIT2, HRG, REEP1, HKDC1, ITIH2, MYH13, TNNI3K, ARHGAP15, KLRF1, PDZD9, GTSF1, WNT2, CATSPERZ, ZNF638, MR1, PCDHA2, ABCA13, TAS2R10, ADGRG3,
MAGOHB, NBR1, PFKFB1, ZNF436, PADI3, DPY19L2, PNRC1, LIPH, TMEM232, SPATA32, MAGED4, DNAJB13, LECT2, PRKX, SYT8, TMEM266, SERPINB5, ERAP1, BARHL1, CRYBA1, GP1BB, ENDOV, VSX2, TBC1D10C, CARD9,
PLA2G4D, KRTCAP2, CSRP3, ARR3, SRGN
